Organism: Homo sapiens
Source: Enrichr library LINCS L1000 Chem Pert
Set type: genes differentially expressed after treatment with a drug or compound
Resource: https://clue.io/

Up-regulated or higher (80):
PSMB5, CTNNA1, DNAH6, DDB1, CARD8, IGHM, DYRK2, CALU, CCKBR, NOP14-AS1, CAT, CLEC4A, ANKRA2, ABL1, CACNB2, CCNA2, ODAD2, CLDND1, EPRS1, GADD45A, HEXB, HGF, CACNA1D, CLEC10A, PKIG,
ALOX5AP, CACNA1I, RSU1, GTF2E2, ATF2, BOP1, ERG28, ARID5B, ARHGAP28, NOS2, ARMC6, CA14, CA12, OXCT1, APOA1, AJAP1, SYK, SND1-IT1, ATXN2L, BFSP2, C6orf62, EDEM3, PTPRC, ATP13A3, ERVMER34-1,
ATP5F1D, AMDHD2, RNMT, L1CAM, EIF4E, ANP32A, APOBEC3G, SPAG7, CNOT1, LYRM1, GSTA3, JMJD7, KHSRP, GHR, CNPPD1, GPR65, CNMD, BABAM2, ARHGEF10, CAPN9, EGFR, MMP1, NPY, AXIN1, CHIC2,
TAX1BP1, HTR5A, BMP15, TP53BP1, MYL9

Down-regulated or lower (88):
ACOT9, ACSL5, ACTL8, ADAMTS2, AKAP13, AKTIP, ALDH4A1, ANGPT2, ANK1, AP2S1, APAF1, APOOL, ARHGAP1, ARHGAP29, ARID5A, ATF7IP, ATP2C1, AURKA, BAMBI, BLCAP, BMAL1, BRAP, CABIN1, CAPN2, CASP2,
CCDC170, CCNH, CD163, CENPC, CENPE, CIB2, CLSPN, CLUL1, CROCC, CSNK1G1, CTNNA1, CYP1A1, CYP2R1, DBI, DCLK1, DDR1, DNASE2, DRD3, EBNA1BP2, EEF1A2, EFCAB14, EIF2B3, EIF3G, ESRRG, EXTL1,
FERMT2, FN1, GART, GDNF, GYG2, HGF, HMGB3P1, INTS3, JADE2, KARS1, KSR1, MAP2K7, ME2, MFNG, MTFR1, MYO10, NFX1, NIBAN1, NR4A2, PPID, PRELP, QTMAN, RRN3, RRP12, SMNDC1,
SPTAN1, TENT4A, TMEM242, UBE3C, VAT1, VIPAS39, WDR83OS, ZFTA, ZMYM2, ZNF783, ZNF79, ZNHIT2, ZNHIT6

Set: CPC010 VCAP 24H-itavastatin ca-10.0
